Organism: Homo sapiens
Source: Harmonizome dataset CMAP Signatures of Differentially Expressed Genes for Small Molecules
Set type: small molecule perturbation
Association: gene-small molecule associations by differential expression of gene following small molecule perturbation
Measurement: gene expression by microarray

Increased expression (100):
- IFT122 (intraflagellar transport 122)
- PHLDB1 (pleckstrin homology like domain family B member 1)
- MEGF9 (multiple EGF like domains 9)
- PRKAR2B (protein kinase cAMP-dependent type II regulatory subunit beta)
- CEACAM1 (CEA cell adhesion molecule 1)
- COL1A1 (collagen type I alpha 1 chain)
- ELSPBP1 (epididymal sperm binding protein 1)
- PEX11A (peroxisomal biogenesis factor 11 alpha)
- SLC16A6 (solute carrier family 16 member 6)
- ANKLE2 (ankyrin repeat and LEM domain containing 2)
- MMP16 (matrix metallopeptidase 16)
- INPP5J (inositol polyphosphate-5-phosphatase J)
- ARID1A (AT-rich interaction domain 1A)
- LPAR4 (lysophosphatidic acid receptor 4)
- LMTK1 (lemur tail kinase 1)
- NRXN3 (neurexin 3)
- ELF3 (E74 like ETS transcription factor 3)
- ARHGAP44 (Rho GTPase activating protein 44)
- CCNG2 (cyclin G2)
- AKAP17A (A-kinase anchoring protein 17A)
- CDC25C (cell division cycle 25C)
- POFUT1 (protein O-fucosyltransferase 1)
- ATP2C2 (ATPase secretory pathway Ca2+ transporting 2)
- FUT2 (fucosyltransferase 2 (H blood group))
- INSIG1 (insulin induced gene 1)
- EMP1 (epithelial membrane protein 1)
- ATP8A2 (ATPase phospholipid transporting 8A2)
- GABRB2 (gamma-aminobutyric acid type A receptor subunit beta2)
- SQSTM1 (sequestosome 1)
- HLA-DPA1 (major histocompatibility complex, class II, DP alpha 1)
- PBXIP1 (PBX homeobox interacting protein 1)
- CHD7 (chromodomain helicase DNA binding protein 7)
- ARHGDIA (Rho GDP dissociation inhibitor alpha)
- IL1A (interleukin 1 alpha)
- ST3GAL5 (ST3 beta-galactoside alpha-2,3-sialyltransferase 5)
- TSGA10 (testis specific 10)
- SEL1L (SEL1L adaptor subunit of SYVN1 ubiquitin ligase)
- PRKAR1B (protein kinase cAMP-dependent type I regulatory subunit beta)
- TCL6 (T cell leukemia/lymphoma 6)
- NR4A2 (nuclear receptor subfamily 4 group A member 2)
- CACNA1I (calcium voltage-gated channel subunit alpha1 I)
- PCCA (propionyl-CoA carboxylase subunit alpha)
- CTH (cystathionine gamma-lyase)
- CYP4F2 (cytochrome P450 family 4 subfamily F member 2)
- EGFR (epidermal growth factor receptor)
- PAFAH2 (platelet activating factor acetylhydrolase 2)
- ICOSLG (inducible T cell costimulator ligand)
- PPP4R4 (protein phosphatase 4 regulatory subunit 4)
- HOXC10 (homeobox C10)
- SAP30 (Sin3A associated protein 30)
- MYOF (myoferlin)
- LIG4 (DNA ligase 4)
- EFNA3 (ephrin A3)
- BRF2 (BRF2 general transcription factor IIIB subunit)
- ATF6B (activating transcription factor 6 beta)
- CCDC71 (coiled-coil domain containing 71)
- SLC15A1 (solute carrier family 15 member 1)
- OSBPL10 (oxysterol binding protein like 10)
- RPS3A (ribosomal protein S3A)
- DZIP1 (DAZ interacting zinc finger protein 1)
- GLP1R (glucagon like peptide 1 receptor)
- KLK2 (kallikrein related peptidase 2)
- HCFC1R1 (host cell factor C1 regulator 1)
- SMAD7 (SMAD family member 7)
- NNAT (neuronatin)
- CDK13 (cyclin dependent kinase 13)
- FGL1 (fibrinogen like 1)
- PDGFRL (platelet derived growth factor receptor like)
- KYNU (kynureninase)
- DNAJB5 (DnaJ heat shock protein family (Hsp40) member B5)
- HSPA5 (heat shock protein family A (Hsp70) member 5)
- CDKN1C (cyclin dependent kinase inhibitor 1C)
- PURA (purine rich element binding protein A)
- DST (dystonin)
- BCL2L11 (BCL2 like 11)
- DCAF11 (DDB1 and CUL4 associated factor 11)
- CRTC1 (CREB regulated transcription coactivator 1)
- OR3A3 (olfactory receptor family 3 subfamily A member 3)
- HOOK1 (hook microtubule tethering protein 1)
- OLFML3 (olfactomedin like 3)
- CDC14B (cell division cycle 14B)
- ALDH3B1 (aldehyde dehydrogenase 3 family member B1)
- NCAPH2 (non-SMC condensin II complex subunit H2)
- SPRR1B (small proline rich protein 1B)
- IL16 (interleukin 16)
- PCOTH (prostate and testis expressed opposite C1QTNF9B and MIPEP)
- S100A1 (S100 calcium binding protein A1)
- WDR1 (WD repeat domain 1)
- ELAC2 (elaC ribonuclease Z 2)
- TBXA2R (thromboxane A2 receptor)
- NF1 (neurofibromin 1)
- AKR7A3 (aldo-keto reductase family 7 member A3)
- RNASE4 (ribonuclease A family member 4)
- DRC4 (dynein regulatory complex subunit 4)
- TAPBP (TAP binding protein)
- ANG (angiogenin)
- CSF1R (colony stimulating factor 1 receptor)
- FOXG1 (forkhead box G1)
- LOC81691
- SLC22A17 (solute carrier family 22 member 17)

Decreased expression (99):
SLC43A1 SLC12A9 TMEM134 ATG16L1 SERPINH1 CRYBB2P1 LMNB2 ABCA11P CTSD H3C8 INF2 PIM2 MTG1 SYNPO SETMAR EDC3 LMBR1L GPRASP3 FPGS MT1M KRT75 CTSF KRI1 MRM1 HSPA2
XRCC1 FRAT2 TOP6BL HOXA4 NT5E NAT10 TH HYAL3 XPNPEP3 WDR91 ANKZF1 PRPH MYBBP1A HSD17B14 RCC1L CCDC106 ECM1 ZBED1 TMEM120B TUBA3D IFT54 MISP HPS6 GNL1 HIRA
SLC10A3 RAB3A EXOSC9 IL17RA ID3 TSPYL2 MUTYH HIKESHI PCBP4 SUGCT VPS4A PPM1G B4GALNT1 SMAD5 OAS3 NECAB3 FUZ RIN1 B3GNT2 GIT1 MAFG TCN1 BCL2L2 TRIM66 ITGA10
TNKS2 PYCR3 KIF13B XYLT2 KDM5C PILRB MCRS1 ACTR3B BCL9 BCL11B POMT2 ZNF671 CABIN1 MMACHC KCNMB3 TSPAN1 TMEM183A CDK5RAP2 SLC29A1 SUGP1 TAOK1 PPCDC FARP2 ZNF696

Gene list: protriptyline-6338
